S-111
Homo sapiens, Enrichr library LINCS L1000 Chem Pert Consensus Sigs

Set type: genes differentially expressed after treatment with a drug or compound
Resource: https://maayanlab.cloud/sigcom-lincs/#/Download

Up-regulated or higher (243):
ABCA8, ACAA2, ACADL, ACD, ACTB, AGPAT2, AGT, AKAP7, AKR1C2, AKR1C3, ANGPT1, ANGPTL2, ANP32E, APH1A, ARG2, ARHGAP12, ASNS, AURKB, B4GALT6, BAALC, BCAT2, BEX3, BEX4, BGN, BMP2,
CADM1, CBX1, CCNB1, CCNE2, CCNF, CD200, CD320, CD69, CD99, CDC42, CDCA4, CDH5, CDKN2C, CGRRF1, CHEK1, CHPT1, CIAO3, CLEC2B, COL2A1, COMMD10, CPB1, CPNE1, CPVL, CREB1, CTDSP2,
CTSZ, DAB2, DACT1, DAZAP2, DCK, DCPS, DDR2, DHRS2, DLAT, DLK1, DNTT, DUT, ECI2, EGFL7, EIF1AX, ELN, ELP5, ENG, ERG, ERH, FAM110B, FAM13A, FAR2, FASTKD3, FCGRT,
FEZ1, FGFBP1, FGFR1, FGFR3, FKBP14, FLI1, FLT1, FST, FXYD1, GINS2, GJA1, GLO1, GMFG, GNAI1, GNAS, GNG10, GNG11, GNPDA1, GPR88, GPX3, GSTA4, HACD1, HAS2, HEY1, HILPDA,
HLA-B, HLA-DQB1, HLA-F, HMGB2, HMGCS1, HMOX1, HNRNPA0, HOXA1, HPF1, HPRT1, HRAS, HSPA1A, HSPB8, ID1, ID3, IDH3A, IFRD2, IL13RA2, IL32, IL6ST, ILF2, IMPA2, INSIG1, ITGAE, ITM2A,
JAM3, KLF9, KRT1, LAPTM4B, LBR, LMNB1, LRRC17, LYPLA1, LYZ, MAGEA1, MAGEA12, MAGEA3, MAGEA6, MAP2K6, MAP7, MARCKSL1, MAT2B, MCM10, MCM5, MCM6, MDFIC, MEF2C, MFAP2, MFAP4, MMP2,
MRPS30, MTCL1, MTRR, MTUS1, MXRA7, NDFIP1, NDRG1, NDRG3, NDUFV2, NEFM, NID1, NIPSNAP2, NPY, NR0B1, NR1D2, NREP, NRN1, P2RY14, PAX6, PEG10, PFN2, PGGHG, PHACTR2, PHYH, PKIA,
PLEKHA5, PLK1, PLS3, POLE2, PPARG, PRIM1, PRKD3, PTP4A3, PVALB, RADX, RALA, RBPMS, RCAN2, RCN2, REEP5, RETREG1, RGL1, RGS5, RHOBTB3, RNF38, RPA3, S100A10, SC5D, SCGN, SDC2,
SELENOP, SFTPB, SGCE, SH3TC1, SIRT3, SKP1, SKP2, SLC2A3, SNRK, SNRNP25, SNRPB, SPARCL1, SPIN1, SPINK5, SPRY1, SRSF5, ST18, ST3GAL5, STAM, STK24, SUB1, TBX3, TCEAL9, TCF4, THAP11,
THAP12, TMEM14A, TMEM204, TMSB15A, TNNC1, TOX, TRAPPC4, TRIB3, TSKU, TSPAN5, TSPAN7, TYMS, TYRP1, UPP1, UQCRFS1, VPS72, ZC2HC1A, ZNF329

Down-regulated or lower (244):
ISG15, SLC6A14, RSRP1, MT1H, KIF14, POSTN, ADH1B, BIRC3, LAP3, CCR2, CHST1, ITGB4, TACSTD2, OSBPL10, NEBL, SLC38A2, ALDOB, C3, CD38, TNC, COL4A5, SDC1, L1CAM, MT1E, SNAP25,
CSGALNACT1, DEFB1, SCGB2A2, TFR2, KLK6, TMEM158, PRR7, KRT81, KLK7, IFI44L, NVL, CPS1, SH3YL1, CXCL1, RTN1, ZYX, KRT7, MMP7, IFIH1, NPAS2, MT1M, HOOK2, GABRP, SLC30A1, TGFA,
APOC2, LGR5, SLC5A6, NKG7, PF4, MT1F, CNN1, SAT1, FNDC3B, IFI6, THBS1, UGT2B28, MT1HL1, IDO1, ROBO1, MUC1, PRKACB, CYP2E1, PROM1, ALB, BPHL, TNFSF10, MX1, EIF5B, AZGP1,
FKBP11, HMGCS2, ASS1, BASP1, PIPOX, ALCAM, LRRFIP1, UBAP2, SLC22A3, ACAA1, RARRES1, PLXNB2, MRPS16, ANGPTL3, ITIH3, MAMLD1, NTS, TRIM29, TMX4, AK4, RRBP1, PHLDA1, DEGS1, PLG, ARNT2,
KCNN4, CCL5, PILRB, THOC2, DNAJC6, CDH1, SLC39A8, ITGA3, OXTR, FLNA, SORBS2, ELF5, TES, CSF2RB, KANK1, PRUNE2, NT5E, LAT2, WASHC4, CXADR, SCUBE2, KRT23, HNMT, MGLL, FAM8A1,
DAAM1, TMEM45A, TST, PDZK1IP1, CYBB, TCF25, SLC4A4, SCGB1D2, TM7SF2, TSC22D1, VCL, KNG1, TXNDC9, HMGA1, SLC38A10, RGS2, IL7R, SEC62, MS4A1, SERPINE2, PLEK, PPOX, PIEZO1, PDZD8, RND3,
MT1G, SLC24A3, RNF167, S100A9, FAXDC2, TAF1D, CEMIP, EREG, ACADVL, CFHR2, SH3BGRL, GREM1, KYNU, MT1X, LAMA3, HPD, BCHE, TUT7, HEATR1, RAB21, TGM2, CTSW, CCL19, PID1, EIF3A,
SLC15A2, S100A7, DEPTOR, AREG, CD9, TAOK3, DAXX, CAPN1, SEMA5A, RUFY1, ADAMDEC1, CCL20, F12, EHD3, AFM, LXN, TMPRSS3, KMO, CYP1B1, TNFRSF11B, TARBP1, AMMECR1, FGFR2, INTS13, MMP12,
KLRK1, CYBA, SPG7, ATP5IF1, EPCAM, SLCO1B3, OAS2, MLPH, ISG20, CDC42EP3, SLC12A1, STC1, LDOC1, CTBP2, BSCL2, FBP1, SERPINA3, AQP3, CELSR2, MFSD1, TRIB2, SFRP1, PPL, PCK2, GC,
APOD, CUTA, EHF, ST6GAL1, DPEP1, CST6, UMOD, MEIS1, EPHB2, CFB, MUC16, SLC1A1, PYGB, PRAF2, SCGB2A1, PYCARD, RUNX3, TFF1, BTG1
